BRD-K45031696_N-(4-(5-(benzo[d][1,3]dioxol-5-yl)-3-methoxy-1H-1,2,4-triazol-1-yl)phenyl)-2-(phenylthio)acetamide Secin H3_HT29_24.0_h_10.0_um
Homo sapiens, Harmonizome dataset LINCS L1000 CMAP Signatures of Differentially Expressed Genes for Small Molecules

Set type: small molecule perturbation
Association: gene-small molecule associations by differential expression of gene following small molecule perturbation
Measurement: gene expression by L1000 assay

Increased expression (60):
LGR5 FCER1G NUPR1 CHAC1 ICAM2 A2M MMP12 WDR7 VWA5A ATP6V1D SRGN LUM EIF1AY SPARCL1 ANXA1 RPS4Y1 COLEC12 CD47 NID2 TYROBP KDM5D PDLIM4 KCNJ2 CD163 RELN
CDC20 MGP SERPINF1 DDX3Y TIAM1 CBR3 KRT15 HOPX QKI PTN LMO4 LTBP1 C1QB AGR2 IL1RN ZSCAN18 CCL18 GALC RAMP1 SFN F13A1 S100A8 S100P MS4A4A COL3A1
COL6A3 CHN2 MAFF 1060P11.3 RGS1 VSIG4 SRPX ITM2A DCN NRN1

Decreased expression (21):
- AKR1C3 (aldo-keto reductase family 1 member C3)
- YWHAE (tyrosine 3-monooxygenase/tryptophan 5-monooxygenase activation protein epsilon)
- SLC3A1 (solute carrier family 3 member 1)
- ENO1 (enolase 1)
- TGFBR3 (transforming growth factor beta receptor 3)
- RRAS2 (RAS related 2)
- XIST (X inactive specific transcript)
- CCL5 (C-C motif chemokine ligand 5)
- IL32 (interleukin 32)
- CST7 (cystatin F)
- IGHM (immunoglobulin heavy constant mu)
- HBB (hemoglobin subunit beta)
- LAPTM4B (lysosomal protein transmembrane 4 beta)
- CA2 (carbonic anhydrase 2)
- RAB11FIP1 (RAB11 family interacting protein 1)
- C6orf62 (chromosome 6 open reading frame 62)
- CD24 (CD24 molecule)
- NR2F6 (nuclear receptor subfamily 2 group F member 6)
- SPON1 (spondin 1)
- F11R (F11 receptor)
- LOC100505650
